Organism: Homo sapiens
Source: Enrichr library LINCS L1000 Chem Pert
Set type: genes differentially expressed after treatment with a drug or compound
Resource: https://clue.io/

Up-regulated or higher (181):
AARS1 ACAD8 ACSF2 ACTL7A ADIPOR2 AFF1 AKTIP ALDH3A1 ALPG ANAPC5 ANK2 ANKMY1 APIP APOE ARHGAP19 ARHGAP22 ARHGEF17 ARHGEF7 ARID4B ASCL1 ATF2 ATP6V0E1 AURKA CA3 CA4
CACNA1I CALY CAND1 CAND2 CAPG CAPN10 CASC3 CCNA2 CDC25B CEP164 CHMP7 CLIP1 CLN3 COMMD4 COX7A2 CROCCP3 CRYGB CTSE CXCR4 DCSTAMP DGKD DNAJC16 DST DSTNP2 EDNRA
EID1 ENDOU EP300 EPHX2 ESYT1 ETAA1 FAH FBXO24 FERMT2 FN1 FOXM1 FZD9 G3BP2 GABPB1 GAL GJD2 GNB1 GNL3L GPER1 GSAP HDAC6 HERC5 HFE HLA-DQB1 HMGN5
HNRNPD HNRNPM HSPG2 HUS1 IDUA IGHM IL12A INPP5D IPPK IQCC ITGAE ITPK1 ITPR2 KAZALD1 KAZN KCNJ12 KCNK15 KCNMA1 KCNQ2 KDM4A KHSRP KIF22 KLHL27 KRT4 MAPRE3
MARK1 MEST MFNG MMP11 MTHFR MTMR2 NFATC3 NOX1 NPAS1 NPAS2 NR0B1 NR0B2 NR1H2 NR4A3 NRP1 NSUN5 NTRK2 OCEL1 OSGIN1 PCNA PDE3B PDGFRL PHC1 PIH1D1 PIP
PIP4K2A PLA2G2E PLPBP POU4F2 PPFIBP2 PPIA PPP1CA PRG4 PRMT8 PRR14 PRX PSMA7 PTGES PTPRF RABEPK RELB SCCPDH SEC61B SIGLEC7 SIGLEC8 SMC1A SPAG7 SPICE1 SULT1E1 SYDE1
SYNRG TAF6 TANC2 TAPBPL TBC1D1 TBC1D31 TCF12 TCP10L TCP10L3 TCP11L1 TDRD3 TGM2 TM6SF1 TMEM38B TUBB2A ULK2 VEGFB WFDC8 WSB1 ZBTB24 ZCCHC24 ZKSCAN4 ZNF329 ZNF821 ZSCAN32
ZSCAN5A ZSWIM1 ZWILCH ZWINT ZXDB ZXDC

Down-regulated or lower (179):
ABHD2, ACAT2, ACTB, ADCY2, ADRA1A, AGBL2, AGFG2, AGPAT1, AKT1, ALAD, ALOX15B, ANK3, ANKRA2, ANKRD36BP2, ANXA11, AP3D1, APC, APC2, APOC2, ARF1, ARHGAP28, ARRB2, ASIC2, ASPH, ASRGL1,
ATF7IP, ATP4A, B3GALT2, BAP1, BATF, BCLAF1, BCR, BLZF1, BTC, BUB1, BZW1, C11orf71, C2, CA12, CA14, CADM4, CALM1, CATSPERG, CAV1, CBFA2T2, CCDC25, CCDC59, CCL18, CD86, CDC42EP2,
CDK13, CDKL1, CDKN2D, CEP170, CFLAR, CHD7, CHI3L1, CHI3L2, CHN2, CHRNA3, CHRNA4, CHST3, COL11A2, COLGALT2, COPZ2, CORT, CPS1, CPS1-IT1, CR2, CROCC, CTBS, CTNND1, CUL5, CXCL13, CYB5B,
CYP1A1, CYP2A6, CYP51A1, DAAM2, DCK, DEPDC5, DKC1, DLGAP1, DNAJC1, DPH2, DPP6, DRAM1, DTNA, EHMT1, EIF2S2, EIF3M, EP400, ERG, ESR1, ESRRA, ESS2, ETV3, ETV6, EVA1B, EXT2,
FADS3, FBXO9, FDFT1, FGF18, FGF5, FIP1L1, FIRRM, FLAD1, FNDC4, FOS, FOXA2, FOXO1, GAPDH, GATA3, GBP1, GDI2, GFRA2, GGA1, GMNN, GRN, H3-3B, HADHA, HADHB, HCG4, HFE,
HGFAC, HLA-B, HLA-DMA, HMGCS1, HOMER2, HPX, HROB, HSPG2, IKBKE, LDLRAD4, MAIP1, MCUR1, ME2, MNAT1, MRPL19, NAXD, NOP14-AS1, NOTCH1, NQO1, PECR, PIGB, PIN1, PLK1, PNKP, POLE2,
POP4, PRCP, PTPN1, RBM15B, RBM48, RETREG2, REX1BD, RPN1, RPP38, SKIC2, SLC2A6, SLC37A4, SLC5A6, SMNDC1, SOCS2, SPDL1, SSBP2, STAT5B, STIMATE, STMN1, TEX41, THAP11, TMEM242, TMEM268, UBE2J1,
UBE3C, URI1, YJU2, ZPBP

Gene list: CPC006 HA1E 24H-BRD-K26664453-10.0
